Set: NEK3
Species: Homo sapiens
Database: Enrichr library LINCS L1000 CRISPR KO Consensus Sigs
Set type: genes differentially expressed after knockdown, knockout, mutation or overexpression of the named gene
Resource: https://maayanlab.cloud/sigcom-lincs/#/Download

Up-regulated or higher (243):
ACOT7, ADIPOR2, ADRA2A, AHSP, AKAP17A, AKR7A3, ALAS2, ALDOA, ALDOB, ANK2, ANKRD10, ARG1, ARMC1, ARNT2, ASNS, ASS1, ATP1B3, ATP6V1C1, ATP7A, BANK1, BAZ2A, BCAM, BEX1, BID, BIRC2,
BNC2, BRD4, CA2, CACNA2D2, CADM1, CAMKK2, CCL20, CCN3, CCNC, CD22, CD36, CD40, CDK5R1, CDKN1C, CFD, CHN1, CHST2, CISH, CLIC2, COL11A1, COQ10B, COX7B, CR2, CTNNAL1, CTSA,
CTSV, CXCL13, CXCL14, DCLK1, DCPH1, DEAF1, DEFA4, DENND1B, DNAJA3, DNASE1L3, DYNLT3, E2F2, ECHDC1, EGFL6, ENPP2, ENTPD1, F13A1, FABP1, FASTKD1, FBXL12, FCMR, FGFR2, FGL2, FKBP1B, FKBP4,
FMR1, FZD5, G6PD, GATA2, GCH1, GGH, GNG11, GOLM1, GPNMB, GSTA1, GUCY1A1, GULP1, HAUS3, HBD, HMBS, HNMT, HPN, HSD11B2, HSPB8, HTATIP2, IDO1, IL32, INSIG1, INTS6, ITIH5,
KCNS3, KDM6A, KIF5B, KLK1, KRT1, LEF1, LOX, LRIG1, LRRC15, LSM5, LYST, MAEA, MAGEA1, MAGEA12, MAGEA3, MAGEA6, MAN2A1, MAOA, MBTPS1, MCUR1, MEPCE, MID1IP1, MINK1, MMP2, MOB4,
MOSPD1, MPP1, MSRB1, MXI1, MYO1D, NDFIP1, NEDD4L, NEMP1, NFATC3, NFE2, NIT1, NMU, OLFM1, ORC4, OSTM1, PANK3, PCP4, PDCD10, PDE2A, PDE8A, PDZRN3, PHACTR2, PIGB, PILRB, PLA2G4A,
PLP2, PPBP, PPL, PPOX, PPP2R5E, PRAME, PRDX2, PRPF40A, PRR14, PRSS8, PTER, PTGER3, PTGER4, PTPRF, RAB32, RAB38, RAB9A, RARRES2, RBM6, RC3H2, RIDA, RNF115, RNH1, RTL8C, RTN2,
RTN4, RYBP, SC5D, SCUBE2, SELENBP1, SELENOP, SEMA3C, SENP6, SERPINI1, SHOX2, SHROOM2, SIAH2, SLC16A6, SLC25A13, SLC25A46, SLC26A3, SLC30A1, SLC38A1, SLC4A1, SLC67A1, SLC6A8, SLC7A1, SLC7A8, SMAD1, SMAP1,
SMARCC2, SNAP29, SNX13, SOCS1, SPINK1, SPINK5, SPTSSA, SRPK2, STIP1, STX4, SUCLA2, TAX1BP1, TBC1D9, TESK1, TMEM106B, TMEM126B, TMEM131, TMEM158, TMEM176A, TMEM176B, TMEM260, TMEM70, TMT1A, TNNT1, TPST2,
TTC39A, TUBA4A, TUBB2A, TXNDC9, TYMP, UBE2V2, USP15, VAMP7, VBP1, VDR, VEGFA, WT1, XK, ZBED5, ZNF12, ZNF148, ZNF43, ZNF768

Down-regulated or lower (248):
A2M, ABCA8, ABCG2, ABLIM1, ACTA2, ACTG2, ADAMTS1, ADGRG6, ADH1B, AEBP1, AGR2, AKAP12, AKR1B1, AKR1B10, AKT3, ALDH1A1, ALDH1A3, ALDH3A1, ALDH9A1, AMIGO2, ANXA10, APOD, AQP4, ARHGDIB, ARHGEF6,
ASRGL1, ATP1A2, ATP9A, AXL, BAALC, BAMBI, BBOX1, BHLHE41, BMP6, BMP7, C3, C7, CAMK2N1, CBR3, CCDC85B, CCN2, CD14, CD34, CD59, CDC42, CDH19, CHRDL1, COBL, COL9A3, COLEC12,
COPS7A, CORO1A, CRISP3, CSGALNACT1, CST1, CXCL1, CXCL5, CXCL8, CYBA, DAPK1, DDX42, DEPP1, DHRS3, DKK1, DKK3, DLST, DRC9, EIF5A, ELF3, ELK3, EREG, EYA2, F2R, FABP5, FABP7,
FAM171A1, FBN2, FCGBP, FERMT1, FHL1, FN1, FOSL1, FOXC1, FXYD5, GABRP, GALNT14, GAS1, GFAP, GMDS, GPM6A, GPX2, GPX3, GSAP, GYPC, HCLS1, HEY1, HOPX, HOXA5, HS3ST1, HSPA1A,
ICAM2, ID1, ID3, ID4, IFI44L, IFI6, IFITM2, IFITM3, IGFBP6, IKBKE, INAVA, ITGB4, ITM2A, KAT7, KAZN, KCNJ16, KCNN4, KCTD12, KRT19, KRT7, LAPTM5, LGALS9, LIMD1, LIPG, LMO4,
LOXL2, LTBP3, LTF, MGP, MIA, MIF, MLF1, MMP1, MMP7, MUC16, MUC5AC, MUC5B, MX1, MYBPC1, MYH10, MYH11, NEBL, NEDD9, NID2, NLGN4X, NOP56, NR2F1, ODAM, OPHN1, OXA1L,
OXTR, PADI2, PAMR1, PBX1, PCNA, PDE4B, PDE4DIP, PDGFRA, PER2, PHLDA1, PI3, PIP, PITX1, PLAT, PLCB1, PLK2, PLP1, PMP2, PNMA2, PODXL, PPP3R1, PRKCA, PROM1, PSMB9, PTGES,
PTGIS, PTPRN2, RAB4A, RARRES1, RASSF2, RBBP4, RBP1, RBP4, RGS2, RNASET2, RPS4Y1, S100P, SCEL, SCRG1, SERPINA3, SERPINB1, SERPINB6, SERPINB9, SERPINE2, SFRP1, SLC12A2, SLC16A4, SLC1A1, SLC23A2, SLC4A4,
SLC5A6, SLC6A14, SLCO1B3, SMAD3, SNRPB, SORBS1, SOX10, SOX9, SPARC, SPINT2, SPRY2, SPRY4, SRC, SRGN, SRPX, SRPX2, SRSF5, STOM, SYNM, TARBP1, TBC1D31, TCAF1, TCEAL2, TCN1, TESC,
TF, TFF1, TFPI, TFPI2, TGM2, TIMP4, TM4SF1, TMEM100, TMEM230, TNFSF10, TNS3, TPM2, TRIB2, TSPAN8, UBE2L6, UGT2B28, UPK1B, VAMP8, VSIG4, WWTR1, YLPM1, YTHDF1, ZW10
